# CPD001 MCF7 24H-etodolac-10.0

Organism: Homo sapiens
Source: Enrichr library LINCS L1000 Chem Pert
Set type: genes differentially expressed after treatment with a drug or compound
Resource: https://clue.io/

Up-regulated or higher (81):
MATN4, IGF2R, NEMP1, ABCA5, DIPK2B, FOXM1, HCRT, COMMD8, LDHC, ABCA6, ULK2, SHTN1, KIR2DS5, LIG3, CEP68, SLC38A7, ZFAND5, ZXDB, KNL1, AURKA, CROCCP3, IL16, AKIRIN2-AS1, SRC, CEP76,
EIF4E, FBXO24, IFNGR1, DRP2, CTSB, NR0B1, HSP90B1, TDRD3, PPP1CA, VGLL4, CLU, NOX4, IFT122, C1orf56, CACNA1G, KAT7, PRPF18, SIGLEC8, ENSA, LAG3, PRY, INHBE, ENTPD7, IGKC, PAX4,
MPP3, MPZL1, COL10A1, EPB41L1, NR0B2, EHBP1, ADRA1A, NTRK2, CLN8, RASGRP2, MIA2, SPICE1, NPHP4, NUBP2, IGFALS, ACSF2, GSTK1, DTNB, NOL7, CYP2E1, TAPBPL, CRHR2, ARHGEF10, PLCE1, CPD,
ARHGAP28, ACTL7A, PATJ, ZXDC, ATRAID, MVB12B

Down-regulated or lower (148):
- ABCD1 (ATP binding cassette subfamily D member 1)
- ABCG1 (ATP binding cassette subfamily G member 1)
- ACAP1 (ArfGAP with coiled-coil, ankyrin repeat and PH domains 1)
- ACAT2 (acetyl-CoA acetyltransferase 2)
- ACTG1 (actin gamma 1)
- ADAMTSL3 (ADAMTS like 3)
- ADGRB1 (adhesion G protein-coupled receptor B1)
- ADM (adrenomedullin)
- ADSS2 (adenylosuccinate synthase 2)
- AKAP7 (A-kinase anchoring protein 7)
- ANXA11 (annexin A11)
- AP1S2 (adaptor related protein complex 1 subunit sigma 2)
- APMAP (adipocyte plasma membrane associated protein)
- APOC4 (apolipoprotein C4)
- APOOL (apolipoprotein O like)
- ARG2 (arginase 2)
- ARHGAP15 (Rho GTPase activating protein 15)
- ARHGEF18 (Rho/Rac guanine nucleotide exchange factor 18)
- ARL6IP1 (ARL6 interacting reticulophagy regulator 1)
- ASIC2 (acid sensing ion channel subunit 2)
- ATP1B2 (ATPase Na+/K+ transporting subunit beta 2)
- ATP2C1 (ATPase secretory pathway Ca2+ transporting 1)
- ATP6V1C1 (ATPase H+ transporting V1 subunit C1)
- B4GALT1 (beta-1,4-galactosyltransferase 1)
- BACE2 (beta-secretase 2)
- BAHD1 (bromo adjacent homology domain containing 1)
- BCLAF1 (BCL2 associated transcription factor 1)
- BLVRA (biliverdin reductase A)
- BRD4 (bromodomain containing 4)
- BSPRY (B-box and SPRY domain containing)
- BTK (Bruton tyrosine kinase)
- C2CD5 (C2 calcium dependent domain containing 5)
- CACNB1 (calcium voltage-gated channel auxiliary subunit beta 1)
- CAMK2A (calcium/calmodulin dependent protein kinase II alpha)
- CAMK2B (calcium/calmodulin dependent protein kinase II beta)
- CAPN10 (calpain 10)
- CASP2 (caspase 2)
- CASP3 (caspase 3)
- CCDC25 (coiled-coil domain containing 25)
- CCL18 (C-C motif chemokine ligand 18)
- CCL5 (C-C motif chemokine ligand 5)
- CCNL1 (cyclin L1)
- CD58 (CD58 molecule)
- CDC6 (cell division cycle 6)
- CDK19 (cyclin dependent kinase 19)
- CEACAM1 (CEA cell adhesion molecule 1)
- CELA2B (chymotrypsin like elastase 2B)
- CELP (carboxyl ester lipase pseudogene)
- CEP83 (centrosomal protein 83)
- CHD3 (chromodomain helicase DNA binding protein 3)
- CHI3L1 (chitinase 3 like 1)
- CHRNG (cholinergic receptor nicotinic gamma subunit)
- CMPK1 (cytidine/uridine monophosphate kinase 1)
- COASY (Coenzyme A synthase)
- COL4A1 (collagen type IV alpha 1 chain)
- CPNE3 (copine 3)
- CREBBP (CREB binding lysine acetyltransferase)
- CREBZF (CREB/ATF bZIP transcription factor)
- CRLF3 (cytokine receptor like factor 3)
- CROCC (ciliary rootlet coiled-coil, rootletin)
- CSTF1 (cleavage stimulation factor subunit 1)
- CTNNA1 (catenin alpha 1)
- CUL4B (cullin 4B)
- CXCR3 (C-X-C motif chemokine receptor 3)
- CXCR4 (C-X-C motif chemokine receptor 4)
- CYB561 (cytochrome b561)
- DBP (D-box binding PAR bZIP transcription factor)
- DCPS (decapping enzyme, scavenger)
- DDX19A (DEAD-box helicase 19A)
- DHX58 (DExH-box helicase 58)
- DLEC1 (DLEC1 cilia and flagella associated protein)
- DNAJA2 (DnaJ heat shock protein family (Hsp40) member A2)
- DNAJC12 (DnaJ heat shock protein family (Hsp40) member C12)
- DNAJC2 (DnaJ heat shock protein family (Hsp40) member C2)
- DOCK6 (dedicator of cytokinesis 6)
- DPYD (dihydropyrimidine dehydrogenase)
- DRD1 (dopamine receptor D1)
- DSCR4 (Down syndrome critical region 4)
- EBF2 (EBF transcription factor 2)
- EBP (EBP cholestenol delta-isomerase)
- EHMT1 (euchromatic histone lysine methyltransferase 1)
- ELK1 (ETS transcription factor ELK1)
- EMC9 (ER membrane protein complex subunit 9)
- EML3 (EMAP like 3)
- EPHA7 (EPH receptor A7)
- ERAP1 (endoplasmic reticulum aminopeptidase 1)
- ESR1 (estrogen receptor 1)
- FAM163A (family with sequence similarity 163 member A)
- FBLN5 (fibulin 5)
- FBRS (fibrosin)
- FLOT1 (flotillin 1)
- FMO2 (flavin containing dimethylaniline monoxygenase 2)
- FOXN1 (forkhead box N1)
- FRZB (frizzled related protein)
- FUBP1 (far upstream element binding protein 1)
- FZD7 (frizzled class receptor 7)
- GABBR2 (gamma-aminobutyric acid type B receptor subunit 2)
- GAPDH (glyceraldehyde-3-phosphate dehydrogenase)
- GH1 (growth hormone 1)
- GLUD1 (glutamate dehydrogenase 1)
- GNAS (GNAS complex locus)
- GP2 (glycoprotein 2)
- GPRC5B (G protein-coupled receptor class C group 5 member B)
- HADHB (hydroxyacyl-CoA dehydrogenase trifunctional multienzyme complex subunit beta)
- HFE (homeostatic iron regulator)
- HGFAC (HGF activator)
- HIVEP2 (HIVEP zinc finger 2)
- HMGCR (3-hydroxy-3-methylglutaryl-CoA reductase)
- HNRNPH2 (heterogeneous nuclear ribonucleoprotein H2)
- INPP1 (inositol polyphosphate-1-phosphatase)
- IPO13 (importin 13)
- KHDC4 (KH domain containing 4, pre-mRNA splicing factor)
- LAMA3 (laminin subunit alpha 3)
- LINC01558 (long intergenic non-protein coding RNA 1558)
- LSR (lipolysis stimulated lipoprotein receptor)
- MAPKAPK5 (MAPK activated protein kinase 5)
- MYDGF (myeloid derived growth factor)
- NALF2 (NALCN channel auxiliary factor 2)
- NFE2L2 (NFE2 like bZIP transcription factor 2)
- NUP93 (nucleoporin 93)
- OXA1L (OXA1L mitochondrial inner membrane insertase)
- PGAP4 (post-GPI attachment to proteins GalNAc transferase 4)
- PGRMC1 (progesterone receptor membrane component 1)
- PIN1 (peptidylprolyl cis/trans isomerase, NIMA-interacting 1)
- PLA2G4A (phospholipase A2 group IVA)
- PRB1 (proline rich protein BstNI subfamily 1)
- PRKACA (protein kinase cAMP-activated catalytic subunit alpha)
- PROM1 (prominin 1)
- PSME2 (proteasome activator subunit 2)
- RAB27A (RAB27A, member RAS oncogene family)
- RAB3GAP1 (RAB3 GTPase activating protein catalytic subunit 1)
- RAI14 (retinoic acid induced 14)
- RALA (RAS like proto-oncogene A)
- RBM15B (RNA binding motif protein 15B)
- RXYLT1 (ribitol xylosyltransferase 1)
- SUGCT (succinyl-CoA:glutarate-CoA transferase)
- TMEM109 (transmembrane protein 109)
- TMEM156 (transmembrane protein 156)
- TMEM230 (transmembrane protein 230)
- TPD52L2 (TPD52 like 2)
- WASHC4 (WASH complex subunit 4)
- WIPF2 (WAS/WASL interacting protein family member 2)
- WIPI1 (WD repeat domain, phosphoinositide interacting 1)
- ZNF451 (zinc finger protein 451)
- ZNF586 (zinc finger protein 586)
- ZNF783 (zinc finger protein 783)
- ZNF813 (zinc finger protein 813)
- ZNHIT2 (zinc finger HIT-type containing 2)
